Organism: Homo sapiens
Source: KEA3, L1000FWD kinase drug targets library
Content: genes that change under drugs that target the kinase (L1000)

Genes (458):
ABCC5, ABI1, ACAT2, ACD, ACTA2, ACTR2, ADAM12, ADAMDEC1, ADGRL2, ADO, AGR2, AGTR1, AHCYL1, AHNAK2, AHR, AKAP11, AKR1B10, ALCAM, ALDH1A1, ALDOC, ALOX5, AMACR, ANKRD36B, ANO1, ANXA1,
APBB2, APOLD1, ATG5, AUTS2, AZGP1, BANK1, BASP1, BCL6, BCLAF1, BEX3, BHLHE41, BIK, BIRC5, C2CD2, CA1, CA4, CAVIN3, CBLB, CCNE1, CD38, CD40, CD47, CD55, CD9, CDC42,
CDC42EP3, CDH11, CDKN1B, CDKN1C, CDKN2A, CEACAM5, CEACAM6, CEMIP, CH25H, CHEK2, CHPT1, CITED2, CLCA2, CLEC11A, CLEC2D, CLIC2, CLTB, CNIH3, COL10A1, COL2A1, COL4A3, COL8A2, COMP, CP, CPB1,
CRABP1, CRIM1, CRISPLD2, CRK, CRLF1, CROCCP2, CRYAB, CRYBG1, CSGALNACT1, CTSK, CX3CR1, CXCL2, CXCL5, CYCS, CYFIP2, CYP51A1, CYRIA, DACH1, DCLK1, DDHD2, DDIT4, DEK, DERA, DHCR24, DHCR7,
DIAPH2, DIDO1, DKK4, DLD, DLGAP5, DNAJC12, DOCK10, DPP4, DPYSL2, DPYSL3, DSP, DSTN, DUSP4, DUSP7, DYNLT1, EBP, EDN3, EEIG1, EFHC1, EFNA1, EFNB2, EGR2, EIF5A, EIF5B, ELF1,
ELF3, ELOVL6, EMX2, ENPP2, ENTPD1, ETS2, ETV1, ETV5, FABP5, FADS1, FAM171A1, FBLN1, FBN1, FBP1, FDFT1, FDPS, FGFR2, FHL1, FN1, FNDC3B, FRY, FST, GAB2, GAL, GALNT1,
GAS1, GATA3, GATM, GCNT1, GDI2, GEM, GFPT2, GNAS, GNPDA1, GPR137B, GPX3, GRB14, GREM1, GSTA1, GUSBP3, H1-2, H2AC6, H2BC12, H2BC12L, H2BC4, H2BC5, H2BC6, H2BC7, H2BC9, H3C10,
HACD3, HAMP, HBEGF, HEG1, HIP1, HLA-B, HLA-C, HLA-DRA, HLA-DRB1, HMGA2, HMGB1, HMGCR, HMGCS1, HMOX1, HSD11B1, HSD17B7, HSPA14, HTRA1, ID1, IDH1, IDH2, IDI1, IFIT3, IGFBP5, IGHD,
IGKV4-1, IGLJ3, IL17RB, IL7R, INHBA, INSIG1, IRS2, ITGA6, ITGB1BP1, ITGBL1, JADE2, KCNAB2, KCNH2, KCNJ2, KCNS3, KIAA0930, KLF5, KLHL9, KRT23, LAMP2, LAPTM4B, LBP, LDLR, LGALS3, LGR5,
LIMCH1, LIMS1, LIPA, LMCD1, LPIN1, LPXN, LRBA, LRIG1, LSS, LUM, LY75, LYZ, MAD1L1, MAGEB2, MAN1A1, MAP3K5, MAP7, MAPK13, MARCKS, MAST4, MATN2, MCFD2, MEGF9, METRN, MFAP5,
MID1IP1, MINK1, MLPH, MME, MMP10, MMP7, MOCOS, MOSPD2, MPPED2, MPZL2, MRPS30, MS4A12, MSMO1, MT1G, MT1M, MTPAP, MXRA7, MYBL2, MYLK, MYO6, MYOF, N4BP2L1, NARS2, NAV3, NDRG1,
NEBL, NFIB, NFKBIA, NIBAN1, NINL, NMT2, NR2F2, NRBF2, NRP1, NSDHL, NT5DC2, NTRK2, OLFML2B, ORC4, ORM1, OSBPL8, P4HTM, PAK1, PALM, PALMD, PANK3, PCK1, PDCD4, PDGFC, PDGFRA,
PDGFRL, PDK4, PDSS1, PEPD, PFN2, PHLDA1, PIP, PLA2G2A, PLAAT3, PLAT, PLAU, PLK1, PLLP, PLOD2, PLPP2, PLPP3, PLXNC1, PMP22, PNPLA3, POGK, POLR2I, POSTN, PRAME, PROM1, PRR5L,
PRUNE2, PSMB8, PSRC1, PTGDS, PTPN4, PTPRG, PXDN, QDPR, RAB21, RAB31, RAD21, RAPGEF5, RBP4, RBPJ, RELN, RET, RETREG1, REV1, RGS1, RNF128, RPA3, RPS6KA2, RUNX1, RUNX1T1, S100A11,
S100A2, S100A7, SC5D, SCAF11, SCARB1, SCD, SCG2, SCG5, SCGB2A2, SDC2, SEC23B, SELENOP, SEMA4C, SERPINA3, SERPINB1, SERPINE2, SERPINI1, SF3B1, SFN, SFRP4, SFTPB, SGK1, SH3BP4, SLC12A2, SLC16A6,
SLC19A2, SLC1A4, SLC23A2, SLC2A6, SLC39A8, SLC7A11, SLCO3A1, SMYD3, SNAI2, SNCA, SORD, SORL1, SPINK1, SPOCK1, SPON2, SPP1, SQLE, SQSTM1, SREBF2, SRPX, SRPX2, SRSF11, SSH1, ST3GAL5, STC1,
STC2, STK39, SULT1A1, SYBU, SYNE2, SYNJ2, TBC1D9, TCF7L2, TCN1, TCTA, TENT5A, TF, TFPI, TFPI2, TGFB2, TGFBR2, THBS2, TIAL1, TIMP3, TMEM131, TMEM158, TMEM63A, TNFAIP6, TOX3, TPM1,
TPX2, TRIM2, TRIP6, TRPV2, TSC22D1, TSPAN8, TST, TXNDC9, TXNIP, UBXN4, UCHL1, UCP2, USP3, VAT1, VCAN, VOPP1, VWA8, WAC, WFDC1, WIF1, WIPI1, WT1, XAF1, XYLT1, YME1L1,
ZBTB20, ZCCHC24, ZDHHC11, ZEB2, ZG16, ZIC1, ZMYND11, ZNF165

Set: PRKCD.PRKCE.PRKCQ.PRKCZ CPC005 A375 24H:BRD-K04210847-001-01-1:10
